14d TIO
Rattus norvegicus, Enrichr library TG GATES 2020

Set type: genes differentially expressed in rat or human cells and tissues after a compound
Resource: https://toxico.nibiohn.go.jp/english/

Genes (49):
- Edil3 (EGF like and discoidin domains 3)
- Irf7 (interferon regulatory factor 7)
- RT1-CE5 (RT1 class I, locus CE5)
- Tfrc (transferrin receptor)
- Pnisr (PNN interacting serine and arginine rich protein)
- Csrnp1 (cysteine and serine rich nuclear protein 1)
- Tstd1 (thiosulfate sulfurtransferase like domain containing 1)
- Hamp (hepcidin antimicrobial peptide)
- Slfn3 (schlafen 3)
- Zfp386 (zinc finger protein 386 (Kruppel-like))
- Hnrnpu (heterogeneous nuclear ribonucleoprotein U)
- Cxcl9 (C-X-C motif chemokine ligand 9)
- Acin1 (apoptotic chromatin condensation inducer 1)
- Srsf5 (serine and arginine rich splicing factor 5)
- Zfp207 (zinc finger protein 207)
- Mylip (myosin regulatory light chain interacting protein)
- Cited2 (Cbp/p300 interacting transactivator with ED-rich tail 2)
- Mdm4 (MDM4 regulator of p53)
- Rbm39 (RNA binding motif protein 39)
- Prpf4b (pre-mRNA processing factor 4B)
- Gas5 (growth arrest specific 5)
- Rasgef1b (RasGEF domain family, member 1B)
- Sltm (SAFB-like, transcription modulator)
- Slfn9 (schlafen family member 9)
- Tle1 (TLE family member 1, transcriptional corepressor)
- Rchy1 (ring finger and CHY zinc finger domain containing 1)
- Gzma (granzyme A)
- Lpin1 (lipin 1)
- Cyp8b1 (cytochrome P450 family 8 subfamily B member 1)
- Tnfaip2 (TNF alpha induced protein 2)
- Akap8l (A-kinase anchoring protein 8 like)
- Ip6k2 (inositol hexakisphosphate kinase 2)
- Snrnp48 (small nuclear ribonucleoprotein U11/U12 subunit 48)
- Topbp1 (DNA topoisomerase II binding protein 1)
- Bhlhe40 (basic helix-loop-helix family, member e40)
- Plekhh1 (pleckstrin homology, MyTH4 and FERM domain containing H1)
- Rbm5 (RNA binding motif protein 5)
- Plaat1 (phospholipase A and acyltransferase 1)
- Dpm1 (dolichyl-phosphate mannosyltransferase subunit 1, catalytic)
- Dusp1 (dual specificity phosphatase 1)
- Pde4b (phosphodiesterase 4B)
- Prtg (protogenin)
- Il1a (interleukin 1 alpha)
- Isg20 (interferon stimulated exonuclease gene 20)
- Usp46 (ubiquitin specific peptidase 46)
- Btg2 (BTG anti-proliferation factor 2)
- Dusp5 (dual specificity phosphatase 5)
- Mpzl2 (myelin protein zero-like 2)
- Homer1 (homer scaffold protein 1)
